Set: BVT-948
Species: Homo sapiens
Database: Harmonizome dataset LINCS L1000 CMAP Chemical Perturbation Consensus Signatures
Set type: small molecule perturbation
Association: gene-small molecule associations by differential expression of gene following small molecule perturbation
Measurement: gene expression by L1000 assay

Decreased expression (1):
- E2F2 (E2F transcription factor 2)
